Organism: Homo sapiens
Source: Harmonizome dataset CMAP Signatures of Differentially Expressed Genes for Small Molecules
Set type: small molecule perturbation
Association: gene-small molecule associations by differential expression of gene following small molecule perturbation
Measurement: gene expression by microarray

Increased expression (99):
- ACAN (aggrecan)
- ADGRE5 (adhesion G protein-coupled receptor E5)
- AKAP13 (A-kinase anchoring protein 13)
- ANAPC2 (anaphase promoting complex subunit 2)
- ANKZF1 (ankyrin repeat and zinc finger peptidyl tRNA hydrolase 1)
- API5 (apoptosis inhibitor 5)
- ARHGEF15 (Rho guanine nucleotide exchange factor 15)
- ARMC6 (armadillo repeat containing 6)
- ARVCF (ARVCF delta catenin family member)
- ATOSB (atos homolog B)
- BAX (BCL2 associated X, apoptosis regulator)
- BCAN (brevican)
- BMP7 (bone morphogenetic protein 7)
- BSCL2 (BSCL2 lipid droplet biogenesis associated, seipin)
- C1QTNF1 (C1q and TNF related 1)
- C2orf68 (chromosome 2 open reading frame 68)
- CCL2 (C-C motif chemokine ligand 2)
- CCL20 (C-C motif chemokine ligand 20)
- CD300A (CD300a molecule)
- CD86 (CD86 molecule)
- CNPY3 (canopy FGF signaling regulator 3)
- CR1 (complement C3b/C4b receptor 1 (Knops blood group))
- CYTH1 (cytohesin 1)
- DDX28 (DEAD-box helicase 28)
- DHRS11 (dehydrogenase/reductase 11)
- DIP2C (DIP2 acetate--CoA ligase C (putative))
- EEF1D (eukaryotic translation elongation factor 1 delta)
- EID1 (EP300 interacting inhibitor of differentiation 1)
- ELF4 (E74 like ETS transcription factor 4)
- ENO2 (enolase 2)
- FASTK (Fas activated serine/threonine kinase)
- FGF4 (fibroblast growth factor 4)
- GALR3 (galanin receptor 3)
- GPR107 (G protein-coupled receptor 107)
- HOOK2 (hook microtubule tethering protein 2)
- IDH3A (isocitrate dehydrogenase (NAD(+)) 3 catalytic subunit alpha)
- KCNQ1 (potassium voltage-gated channel subfamily Q member 1)
- KDM6B (lysine demethylase 6B)
- KIR2DL4 (killer cell immunoglobulin like receptor, two Ig domains and long cytoplasmic tail 4)
- LAX1 (lymphocyte transmembrane adaptor 1)
- LHFPL6 (LHFPL tetraspan subfamily member 6)
- MAP4 (microtubule associated protein 4)
- MAPKBP1 (mitogen-activated protein kinase binding protein 1)
- MAST3 (microtubule associated serine/threonine kinase 3)
- MSRB2 (methionine sulfoxide reductase B2)
- MZF1 (myeloid zinc finger 1)
- NCR2 (natural cytotoxicity triggering receptor 2)
- NDRG3 (NDRG family member 3)
- NFKB2 (nuclear factor kappa B subunit 2)
- NR4A1 (nuclear receptor subfamily 4 group A member 1)
- PAK4 (p21 (RAC1) activated kinase 4)
- PATZ1 (POZ/BTB and AT hook containing zinc finger 1)
- PECAM1 (platelet and endothelial cell adhesion molecule 1)
- PIGH (phosphatidylinositol glycan anchor biosynthesis class H)
- PLEKHO1 (pleckstrin homology domain containing O1)
- POLD4 (DNA polymerase delta 4, accessory subunit)
- POLDIP3 (DNA polymerase delta interacting protein 3)
- PPARD (peroxisome proliferator activated receptor delta)
- PPIEL (peptidylprolyl isomerase E like (pseudogene))
- PPP1R14D (protein phosphatase 1 regulatory inhibitor subunit 14D)
- PPP1R16B (protein phosphatase 1 regulatory subunit 16B)
- PRDM11 (PR/SET domain 11)
- PRDM14 (PR/SET domain 14)
- PRDM5 (PR/SET domain 5)
- PSG6 (pregnancy specific beta-1-glycoprotein 6)
- RAB22A (RAB22A, member RAS oncogene family)
- RASSF4 (Ras association domain family member 4)
- RHOQ (ras homolog family member Q)
- RIN3 (Ras and Rab interactor 3)
- RNF141 (ring finger protein 141)
- RNF144A (ring finger protein 144A)
- RTL10 (retrotransposon Gag like 10)
- SELPLG (selectin P ligand)
- SEPHS1 (selenophosphate synthetase 1)
- SF3A2 (splicing factor 3a subunit 2)
- SIGLEC7 (sialic acid binding Ig like lectin 7)
- SLC1A4 (solute carrier family 1 member 4)
- SLC6A8 (solute carrier family 6 member 8)
- SMUG1 (single-strand-selective monofunctional uracil-DNA glycosylase 1)
- SPG7 (SPG7 matrix AAA peptidase subunit, paraplegin)
- SPN (sialophorin)
- SRCAP (Snf2 related CREBBP activator protein)
- SSX2IP (SSX family member 2 interacting protein)
- SUGP1 (SURP and G-patch domain containing 1)
- TBC1D30 (TBC1 domain family member 30)
- TMCC1 (transmembrane and coiled-coil domain family 1)
- TMEM161A (transmembrane protein 161A)
- TMEM39B (transmembrane protein 39B)
- TMF1 (TATA element modulatory factor 1)
- TRAF1 (TNF receptor associated factor 1)
- TRMO (tRNA methyltransferase O)
- TRMT2A (tRNA methyltransferase 2A)
- U2AF2 (U2 small nuclear RNA auxiliary factor 2)
- VGLL4 (vestigial like family member 4)
- WDTC1 (WD and tetratricopeptide repeats 1)
- WHR1 (winged helix repair factor 1)
- YLPM1 (YLP motif containing 1)
- ZFR (zinc finger RNA binding protein)
- ZNF500 (zinc finger protein 500)

Decreased expression (99):
CHRNA6, RCL1, MYL12B, CHRNA2, CLTCL1, ZNF573, TMA16, PUDP, ACSL4, MAK16, SELP, MYBL2, BUB1B, FAM222B, SAMSN1, NEDD8, EXOC5, LBR, PCNP, DGLUCY, CCDC9, PCNX4, EXOSC10, MAGOHB, GSTM3,
NIP7, RALA, SDHAF3, C10orf88, IKZF5, RRN3, LTBR, UGGT2, VCPKMT, DNAJA2, TJP2, DYNC1LI1, HIRA, TIPIN, PNPO, SP3, RRP1, MLPH, APBB3, ZNF282, RDH14, PRPF3, MTG1, MCUB, RAB11FIP1,
GATC, ACO1, SPDL1, CDKN2AIP, KLHL21, MED23, TMEM165, CNOT6, ANKRA2, KIFC1, DENND4A, TMBIM4, TAF4B, LMNB1, LOC642236, MFF, CDC73, NIPSNAP2, ASAP1, SLC12A2, NDUFB6, NHLRC2, PIK3R5, SLPI, FBXO5,
FPGT, GTF2IRD1, ZDHHC13, USP39, MGMT, C9orf40, PDXDC1, CHORDC1, FCHSD2, TEFM, DLEU2, CARD9, PIGK, BYSL, CENPQ, MTMR11, LSP1, SERTAD3, SUN2, ABCD3, VPS54, PRDM13, PARG, ZNF189

Gene set: sulfafurazole-1603
